# CPC006 LOVO 6H-chaetocin-0.08

Organism: Homo sapiens
Source: Enrichr library LINCS L1000 Chem Pert
Set type: genes differentially expressed after treatment with a drug or compound
Resource: https://clue.io/

Up-regulated or higher (95):
IGHM CA4 NR0B1 CCZ1 RBFOX1 RPA3 DTL IL16 ARSD MBNL1 ASPH HSPH1 ATN1 APOOL MLNR BOP1 LLPH DICER1 PLS1 SMC1A SOX11 RREB1 AKAP9 TBC1D31 ZNF586
WASHC3 MPP3 CCHCR1 B3GALT1 AP1M2 IPO9 BMAL1 BSPRY GFRA3 ZNF10 ZNF79 ANKRD12 CD81 PMEPA1 LOXL1 PSORS1C2 KDM5A ALDH1B1 GUF1 CCT8L2 KLHL21 EP300 OR2J3 NPRL3 LAMB4
NPHS1 MELK ARL6IP1 GP2 PBX1 COLGALT2 TCERG1 CLN3 CENPQ CCDC144A TMT1A ANKRD2 NREP MAPKAPK2 CAPN11 BNC2 NTRK2 AURKA LOC145678 ZNHIT2 DBH PTPRJ NR0B2 CLBA1 OXCT1
HSP90B1 OLFML2B ZNHIT6 CGGBP1 PTK2B PPIA SLC26A1 BCL2 MTMR8 CFAP298 B9D2 TBC1D1 ALDH18A1 RNF34 CASKIN2 AGO2 INVS PMS2P5 DKFZP434A062 OPRM1

Down-regulated or lower (113):
- ABCF2 (ATP binding cassette subfamily F member 2)
- ACKR1 (atypical chemokine receptor 1 (Duffy blood group))
- ACOT7 (acyl-CoA thioesterase 7)
- AFM (afamin)
- AHNAK (AHNAK nucleoprotein)
- AKT3 (AKT serine/threonine kinase 3)
- ALOX5 (arachidonate 5-lipoxygenase)
- ANXA2P1 (annexin A2 pseudogene 1)
- ANXA2P2 (annexin A2 pseudogene 2)
- APBB2 (amyloid beta precursor protein binding family B member 2)
- APOE (apolipoprotein E)
- ARHGEF15 (Rho guanine nucleotide exchange factor 15)
- ASIC2 (acid sensing ion channel subunit 2)
- ATP6V0A2 (ATPase H+ transporting V0 subunit a2)
- ATP6V0E1 (ATPase H+ transporting V0 subunit e1)
- ATP8B2 (ATPase phospholipid transporting 8B2)
- ATP9A (ATPase phospholipid transporting 9A)
- ATRX (ATRX chromatin remodeler)
- ATXN2L (ataxin 2 like)
- B9D1 (B9 domain containing 1)
- BACE2 (beta-secretase 2)
- BBS7 (Bardet-Biedl syndrome 7)
- BLMH (bleomycin hydrolase)
- BMP3 (bone morphogenetic protein 3)
- BPTF (bromodomain PHD finger transcription factor)
- BRD4 (bromodomain containing 4)
- BTRC (beta-transducin repeat containing E3 ubiquitin protein ligase)
- CACNA1I (calcium voltage-gated channel subunit alpha1 I)
- CACNG4 (calcium voltage-gated channel auxiliary subunit gamma 4)
- CAPN9 (calpain 9)
- CAPNS1 (calpain small subunit 1)
- CAV1 (caveolin 1)
- CCR9 (C-C motif chemokine receptor 9)
- CDK10 (cyclin dependent kinase 10)
- CDKN1C (cyclin dependent kinase inhibitor 1C)
- CENPS (centromere protein S)
- CEP170 (centrosomal protein 170)
- CHKA (choline kinase alpha)
- CHRNG (cholinergic receptor nicotinic gamma subunit)
- COMT (catechol-O-methyltransferase)
- CRX (cone-rod homeobox)
- CSGALNACT2 (chondroitin sulfate N-acetylgalactosaminyltransferase 2)
- CTAGE11P (CTAGE family member 11, pseudogene)
- CTNNA1 (catenin alpha 1)
- CTNND1 (catenin delta 1)
- CUL4B (cullin 4B)
- CYP4A11 (cytochrome P450 family 4 subfamily A member 11)
- DKK3 (dickkopf Wnt signaling pathway inhibitor 3)
- DNAL4 (dynein axonemal light chain 4)
- DNASE2 (deoxyribonuclease 2, lysosomal)
- DNM1 (dynamin 1)
- DPT (dermatopontin)
- DTNB (dystrobrevin beta)
- EBP (EBP cholestenol delta-isomerase)
- ECEL1 (endothelin converting enzyme like 1)
- EHMT2 (euchromatic histone lysine methyltransferase 2)
- EID1 (EP300 interacting inhibitor of differentiation 1)
- ELL (elongation factor for RNA polymerase II)
- FAM149B1 (family with sequence similarity 149 member B1)
- FAM162A (family with sequence similarity 162 member A)
- FBLN2 (fibulin 2)
- FERMT2 (FERM domain containing kindlin 2)
- FKBP4 (FKBP prolyl isomerase 4)
- FMNL1 (formin like 1)
- FN3K (fructosamine 3 kinase)
- GNAI3 (G protein subunit alpha i3)
- GNPAT (glyceronephosphate O-acyltransferase)
- GRB10 (growth factor receptor bound protein 10)
- GSDME (gasdermin E)
- HMG20B (high mobility group 20B)
- HNRNPH2 (heterogeneous nuclear ribonucleoprotein H2)
- HTR2C (5-hydroxytryptamine receptor 2C)
- HTR3A (5-hydroxytryptamine receptor 3A)
- IDUA (alpha-L-iduronidase)
- IKBKB (inhibitor of nuclear factor kappa B kinase subunit beta)
- IL13RA1 (interleukin 13 receptor subunit alpha 1)
- ITCH (itchy E3 ubiquitin protein ligase)
- ITPR2 (inositol 1,4,5-trisphosphate receptor type 2)
- JADE2 (jade family PHD finger 2)
- KIAA0509
- KNG1 (kininogen 1)
- LMO4 (LIM domain only 4)
- MIR9-1HG (MIR9-1 host gene)
- MLEC (malectin)
- MVB12B (multivesicular body subunit 12B)
- MYBL2 (MYB proto-oncogene like 2)
- NALF2 (NALCN channel auxiliary factor 2)
- NCK2 (NCK adaptor protein 2)
- NPAS2 (neuronal PAS domain protein 2)
- NRF1 (nuclear respiratory factor 1)
- OXA1L (OXA1L mitochondrial inner membrane insertase)
- PPIL2 (peptidylprolyl isomerase like 2)
- PSMD10 (proteasome 26S subunit, non-ATPase 10)
- PWP1 (PWP1 homolog, endonuclein)
- RBM48 (RNA binding motif protein 48)
- RPAIN (RPA interacting protein)
- SHB (SH2 domain containing adaptor protein B)
- SMNDC1 (survival motor neuron domain containing 1)
- SOCS2 (suppressor of cytokine signaling 2)
- SORBS3 (sorbin and SH3 domain containing 3)
- STAT3 (signal transducer and activator of transcription 3)
- TAF6 (TATA-box binding protein associated factor 6)
- TALDO1 (transaldolase 1)
- TANC2 (tetratricopeptide repeat, ankyrin repeat and coiled-coil containing 2)
- TEX41 (testis expressed 41)
- TM9SF1 (transmembrane 9 superfamily member 1)
- TSC22D3 (TSC22 domain family member 3)
- VAV3 (vav guanine nucleotide exchange factor 3)
- XPNPEP3 (X-prolyl aminopeptidase 3)
- YKT6 (YKT6 vesicular SNARE protein)
- ZNF148 (zinc finger protein 148)
- ZNF253 (zinc finger protein 253)
- ZSCAN32 (zinc finger and SCAN domain containing 32)
